ESRRA (DataSet_01_115)
Homo sapiens, KnockTF

Method: differential expression after knockdown or knockout of a transcription factor or cofactor; direction is not given

Most changed genes, in the source's order (500):
OR2W1, SNORD113-4, MRGPRD, OR4N4, PCDHGB3, SNORD26, GOLGA6C, SNORD68, SNORA24, CLEC18B, ZNF443, KLHDC7A, OR52B6, OR6N1, SNORD1C, SNORA71A, OR5H2, SNORA74A, EID3, LOC150776, OR7E37P, PRECSIT, OR52K1, RAB39A, SNORA16B,
SNORD59A, CDRT15P1, SNORD73A, BAALC-AS2, SNORD20, DEFB115, OR52R1, POU3F4, OR4N3P, SNORD7, AADACL2, PIGW, ARRDC4, LOC440944, LOC283392, POMGNT2, UGT1A10, CR2, SNORD36B, BHLHA9, KRT10-AS1, OR2T27, GPR183, PPP1R2P1, FAM167A-AS1,
PCDHA13, SNORA28, HIC1, ID2, LOC401010, EPGN, LOC100294362, OR10V1, INS-IGF2, FAM153CP, MT1L, SNORA54, OR2Y1, LOC440563, LOC220594, TCEANC, ACTL10, SPACA4, DCLK1, OR6S1, TREX2, TCP11L2, SNORD50A, HRNR, PAK6-AS1,
LINC00921, PCDHGA6, COX14, SNORD45B, SLITRK1, TPSB2, DEFB121, OR10A6, H2AC20, LOC654342, C10orf67, AKR1B10, TAS2R40, SLC25A51P1, FLJ42627, RAG2, SLC5A3, SAMD12, LINC00526, MYCNOS, MAS1L, TUBA3E, PSMB11, ZNF717, SNORD50B,
OR4D11, MRPS25, PF4, TEX44, TMEM196, CEBPB, OR6Q1, GSX2, CHML, FAM186A, CGAS, PYDC2, OR5P3, THAP10, APOL5, CCDC144BP, EXOSC6, SNORD38B, B3GNT6, SPTSSA, DUSP21, SNORD49A, GDF5, VIM, BBS10,
SGPP2, LOC150197, PTF1A, PURG, YWHAH-AS1, SNORA66, GJA10, SNORD53, UGT1A4, OR51F1, SNORA30, ACSM3, TUBAL3, CYP39A1, TEX101, OR2L8, OMP, SNORD80, OTUD1, RSPH10B2, TEDDM1, LCOR, MAP1LC3B2, PTMA, RPS10P7,
MYCT1, PCDHA5, ZCCHC13, LINC02880, SLPI, H4C13, ZNF805, CCNQP1, LRRC38, MGC44328, RNY4, MCCD1, GKN2, SNORD78, APH1B, C5orf24, BARHL2, AQP12B, ZNF252P, DDIT3, BHLHA15, H3C7, NEUROD1, OCSTAMP, ARL14,
KRABD5, PRM3, SNORD83A, ZNF461, NRP1, OR6V1, RTL3, APOA1, DLEU2L, SPRN, HRH4, PSKH2, LRRC26, ALG1L1P, ZFP2, RDH16, SNORD42A, CCDC71, SNORD47, TMCO2, ZBED2, CCDC74B, FOXE3, PLD6, KCNE4,
LOC728606, MPV17, LOC283693, MYOC, AK7, GPR150, SNORD56B, DEFB103A, PF4V1, SNORD49B, C10orf53, VEPH1, SNORD30, MPZL1, FAM81A, RPL36AL, ASXL3, DEFT1P2, GLRA4, TIGD2, CTH, RPSAP52, IFNK, ZNF814, SNORA23,
LINC00173, GIMAP2, FBXO48, SNORA16A, RNASE4, ANKRD29, MOGAT1, MIR155HG, TIGD5, SNORA40, MAP10, DHRS4-AS1, MXD1, OR2T1, RNU5E-1, DPM1, SNORA57, PCDHA9, CCDC127, SNORD76, LOC347411, SNORD55, SNORD33, GTF2H2C_2, MT1JP,
PCDHAC2, LOC441177, HAND2-AS1, STON1, OR2T10, HNRNPA3P1, PLA2G2C, SNAI2, MED7, GEMIN8, MYEOV, IRS1, HPS6, NKPD1, RPL23AP32, VPREB3, NUDT4B, PABPC3, FAM163A, OR4B1, C19orf33, NFIB, GAB1, AADAC, SOX14,
SCARNA1, TSLIG1, LOC100129726, OR2V2, TRIM6, RPS27L, CEBPE, APOBEC3B, POPDC1, SNORA9, H3C8, LOC100128398, ENDOD1, SNORD58B, TMEM61, SNORD1A, PFDN4, SPATA32, FOXO3B, SNORA56, PDE10A, ASCL3, MRPL54, SNORA68, DCP1B,
INTS5, LOC285074, UGT1A5, NANOS1, SNORD15B, OR1M1, LOC255411, ALG10B, SNORD59B, CDK5R1, C2orf69, DPP4, CCL7, SNORD24, TXNRD3, NFATC2, ZFP92, SNORA8, OR2AK2, DEFB124, PDZK1, CTU1, SNORA15, PCDHA7, SNORA20,
PCDHGA8, LYZL1, MAGEB2, CTDSP2, AQP11, SPON1, XCR1, ADIPOQ, SOWAHD, SENP8, LOC400657, FABP3, S100A4, HTR2B, SAA2, RTL6, CRTAM, ASB5, KCTD8, GPR39, POMZP3, TFPI2, CCDC181, SHISAL2B, LOC338799,
CIDECP1, ZBTB8A, EDNRA, APOD, IL1B, OR2T3, SCARNA10, ZNF418, TAAR1, JUND, MSGN1, ANKRD30A, RNF152, ZG16, CCNI2, TMEM87B, FBXL15, PTRHD1, OR2W5, DDI2, TBCEL, FOLH1B, SPATA31E1, LINC02915, PDZK1P1,
MAMLD1, ATP2C2, FAM215A, PGA5, SNORA4, LOC732275, FITM2, FBXO43, SNORA49, SHISA3, KRTAP21-2, DND1, SPINK4, AANAT, RIT2, ANGPTL5, BIRC3, GBX2, FNDC7, C9orf163, ZNF469, SNORA38B, FAM218A, OR1D2, ZNF607,
ZNF830, DEFB107A, FABP2, KRT15, SERP2, MRGPRG, OR1E2, GNG3, TEF, LOC644538, MIR9-2HG, C8orf48, TSHB, RNF139, ZNF784, CMTM2, TRIL, FRG2B, TMTC2, FAM161A, RNASE8, ZNF124, PPP1R2C, UCP1, CLCA2,
PRSS3P2, DRD1, SNX7, CTRB1, BIK, HAO2, HIGD1B, USP44, C1QTNF3, RPS6KA5, NDNF, C11orf42, OR2F1, PLCB4, SMCP, MPP4, HLA-DPA1, ZNF681, HOXA3, CLDN3, DIO3, TLX3, CERS1, ZNF773, PGLYRP2,
RNASE3, URB1-DT, CYS1, CRIPAK, LIMS3, CA13, UCA1, OR51Q1, TMEM53, SNORA33, ANKRD37, SLC7A2, ITGA1, H1-3, METTL2A, ZDHHC22, FBXL20, NTSR2, CREG2, PDPR, TRAPPC3L, SIGLEC16, HSP90AA6P, KLHL24, SBSPON,
B3GALT2, OR2G2, PLEKHG4B, UCN, DNAJB3P, IFI27, ZNF474, TMEM139, KLHL8, COA5, SMIM14, MXRA8, TCAF1, HSPA2, ANKRD34C, BPGM, BPIFA1, ZNF680, CACNG2, ENAM, GPR85, TEX55, RESF1, CHURC1, LRRC37A
